Organism: Homo sapiens
Source: Harmonizome dataset Tahoe Therapeutics Tahoe 100M Perturbation Atlas
Set type: drug perturbation
Association: gene-drug perturbation associations by differential expression of gene following drug perturbation
Measurement: gene expression by RNA-seq

Increased expression (100):
NDRG1, RPL35A, FAM13A, FHIP1A, SEC61G, TSC22D2, RPL37A, RPS3, PDE8A, RPS2, MT2A, KMT2E, GPC6, TMEM165, NGLY1, RBPJ, RPS12, PPP2R2A, S100P, RNF145, RPL17-C18orf32, CD163L1, WASF2, PTPRJ, RPS23,
RPS6KA3, PTPN12, ROBO1, TPD52, ANKRD37, RPS6, KCNMA1, FNDC3B, SLMAP, NCKAP1, RPS8, WAC, CAMTA1, ERRFI1, RICTOR, PTPRM, GNPDA1, RPS29, RPL36, RPL34, TFG, UBA6, MXI1, HELZ, GRB10,
POFUT4, KCMF1, CD55, NPTN, TANC2, ATP2B1, RPS27, RAB6A, ZNF292, RPS19, GSK3B, MAP3K5, SLC25A37, ATP13A3, BAIAP2L1, RPL32, ESYT2, RAP1B, MMAB, QKI, RBCK1, RPL21, FBXL5, FA2H, CCNL1,
BACE2, ATF4, CAMK2D, RPS14, RASA2, ATG7, RPS16, BRWD3, RPS13, FTL, CCNY, SREBF2, RPL35, MT1X, TMSB10, IFNGR2, COX4I1, LAMC2, PAN3, MAP4K3, PIAS2, WDFY2, OGT, CIB1, UBE2K

Decreased expression (100):
- TXNRD1 (thioredoxin reductase 1)
- UBC (ubiquitin C)
- ERO1A (endoplasmic reticulum oxidoreductase 1 alpha)
- GAPDH (glyceraldehyde-3-phosphate dehydrogenase)
- ASPH (aspartate beta-hydroxylase)
- LOC112694756 (uncharaterized LOC112694756)
- LDHA (lactate dehydrogenase A)
- PHLDA1 (pleckstrin homology like domain family A member 1)
- PKM (pyruvate kinase M1/2)
- PCBP2 (poly(rC) binding protein 2)
- FTH1 (ferritin heavy chain 1)
- ENO1 (enolase 1)
- CEACAM6 (CEA cell adhesion molecule 6)
- CES1 (carboxylesterase 1)
- MCL1 (MCL1 apoptosis regulator, BCL2 family member)
- GPRC5A (G protein-coupled receptor class C group 5 member A)
- HSP90B1 (heat shock protein 90 beta family member 1)
- EEF2 (eukaryotic translation elongation factor 2)
- HSPA5 (heat shock protein family A (Hsp70) member 5)
- CANX (calnexin)
- PPFIA1 (PPFI scaffold protein A1)
- DSCAM (DS cell adhesion molecule)
- PTGS2 (prostaglandin-endoperoxide synthase 2)
- SLC7A11 (solute carrier family 7 member 11)
- MYH9 (myosin heavy chain 9)
- STAT1 (signal transducer and activator of transcription 1)
- PABPC1 (poly(A) binding protein cytoplasmic 1)
- CXCL8 (C-X-C motif chemokine ligand 8)
- CTNNA1 (catenin alpha 1)
- GRAMD1B (GRAM domain containing 1B)
- HDLBP (high density lipoprotein binding protein)
- USP34 (ubiquitin specific peptidase 34)
- PLEC (plectin)
- SOD2 (superoxide dismutase 2)
- RPS27A (ribosomal protein S27a)
- AKR1C1 (aldo-keto reductase family 1 member C1)
- GCLC (glutamate-cysteine ligase catalytic subunit)
- PRRC2C (proline rich coiled-coil 2C)
- MKI67 (marker of proliferation Ki-67)
- AHNAK (AHNAK nucleoprotein)
- HSP90AB1 (heat shock protein 90 alpha family class B member 1)
- CYP24A1 (cytochrome P450 family 24 subfamily A member 1)
- DYNC1H1 (dynein cytoplasmic 1 heavy chain 1)
- MGST1 (microsomal glutathione S-transferase 1)
- STC1 (stanniocalcin 1)
- AGO2 (argonaute RISC catalytic component 2)
- KIAA1217 (KIAA1217)
- RBM25 (RNA binding motif protein 25)
- SLC38A1 (solute carrier family 38 member 1)
- TBC1D22A (TBC1 domain family member 22A)
- MYOF (myoferlin)
- SMAD3 (SMAD family member 3)
- SEMA3C (semaphorin 3C)
- SRRM2 (serine/arginine repetitive matrix 2)
- ZC3H11A (zinc finger CCCH-type containing 11A)
- SP100 (SP100 nuclear body protein)
- RNF213 (ring finger protein 213)
- ETS1 (ETS proto-oncogene 1, transcription factor)
- HNRNPU (heterogeneous nuclear ribonucleoprotein U)
- ARRDC3 (arrestin domain containing 3)
- ANKRD17 (ankyrin repeat domain 17)
- HUWE1 (HECT, UBA and WWE domain containing E3 ubiquitin protein ligase 1)
- TES (testin LIM domain protein)
- EGFR (epidermal growth factor receptor)
- HNRNPA2B1 (heterogeneous nuclear ribonucleoprotein A2/B1)
- SLTM (SAFB like transcription modulator)
- CAV1 (caveolin 1)
- DDX5 (DEAD-box helicase 5)
- OSMR (oncostatin M receptor)
- LRP1B (LDL receptor related protein 1B)
- EIF2AK2 (eukaryotic translation initiation factor 2 alpha kinase 2)
- ADAR (adenosine deaminase RNA specific)
- KDM2A (lysine demethylase 2A)
- SPDYA (speedy/RINGO cell cycle regulator family member A)
- SMG1 (SMG1 nonsense mediated mRNA decay associated PI3K related kinase)
- ASH1L (ASH1 like histone lysine methyltransferase)
- ANXA2 (annexin A2)
- FZR1 (fizzy and cell division cycle 20 related 1)
- ARL6IP1 (ARL6 interacting reticulophagy regulator 1)
- EIF4A2 (eukaryotic translation initiation factor 4A2)
- DOCK5 (dedicator of cytokinesis 5)
- PTGES3 (prostaglandin E synthase 3)
- ANKRD11 (ankyrin repeat domain 11)
- TKT (transketolase)
- PATJ (PATJ crumbs cell polarity complex component)
- JMJD1C (jumonji domain containing 1C)
- SFPQ (splicing factor proline and glutamine rich)
- POLR2A (RNA polymerase II subunit A)
- NFE2L2 (NFE2 like bZIP transcription factor 2)
- ARIH1 (ariadne RBR E3 ubiquitin protein ligase 1)
- CTNND1 (catenin delta 1)
- APP (amyloid beta precursor protein)
- HNRNPA1 (heterogeneous nuclear ribonucleoprotein A1)
- GCLM (glutamate-cysteine ligase modifier subunit)
- YWHAZ (tyrosine 3-monooxygenase/tryptophan 5-monooxygenase activation protein zeta)
- APLP2 (amyloid beta precursor like protein 2)
- EIF4G2 (eukaryotic translation initiation factor 4 gamma 2)
- BRD2 (bromodomain containing 2)
- EZR (ezrin)
- KRT18 (keratin 18)

Gene set: Tadalafil_NCI-H1573
Tadalafil perturbation in NCI-H1573 cell line (Tahoe Therapeutics)
